GOT2
Homo sapiens, Enrichr library LINCS L1000 CRISPR KO Consensus Sigs

Set type: genes differentially expressed after knockdown, knockout, mutation or overexpression of the named gene
Resource: https://maayanlab.cloud/sigcom-lincs/#/Download

Up-regulated or higher (245):
ABCC10 ABCC4 ACOT9 ACSL5 ADAMDEC1 ADARB1 ADGRF5 AGR2 AGRN AHR AKR7A2 ALDH2 AMDHD2 AMIGO2 ANKRD27 ANXA4 ASL ASS1 BAG2 BEX3 BRD4 BST2 BTBD3 C1QA C1QB
C2 CADM1 CAMKK2 CBS CCDC92 CCL8 CCND3 CCNG1 CD320 CENPB CERK CFB CHKA CHP1 CHST2 CKB CLDN3 CLDN4 CLEC7A CLGN CNPY3 COL16A1 COL3A1 COL6A3 COL9A2
COMP CPVL CRISPLD2 CST3 CTSH CTSK CUL7 CXCL10 CXCL11 CXCL9 DEGS1 DEK DLK1 DNAJA3 DRAP1 DSP DUSP2 DXO DYNC1LI2 EHBP1L1 ELF4 EML3 ENC1 ENPP1 EPCAM
FBLN1 FBXO21 FIS1 FOXA2 FOXO4 FTH1 FXYD6 FZD2 G6PD GCH1 GMPR GOLIM4 GPNMB GRSF1 GTF2IRD1 HLA-DPA1 HLA-DPB1 HMG20B IDO1 IFI35 IGFBP1 IL6 IL7R ISG15 ITPR3
KCNN2 KEAP1 KIF1A KLHDC3 KRAS KRT18 KRT19 LAMB1 LAMP5 LDOC1 LGALS3BP LIMCH1 LMNA LRFN4 LRP8 LUM LY6E LYPD1 MAD1L1 MAGEA3 MAGEA6 MAGED1 MAPKAPK5 MARCKSL1 MATN2
MBP MEA1 MGAT4B MICAL2 MLF1 MLPH MLST8 MMP19 MMP2 MOK MPPED2 MPRIP MT1M MTMR2 MX2 NBL1 NFKBIE NID2 NIT1 NR2F6 NUPR1 NVL NXF3 NXN OBSL1
P4HTM PAK1IP1 PCP4 PDE10A PDGFC PDGFRA PDGFRL PDPK1 PDZRN3 PEG3 PFN2 PGLS PIR PLAT PLBD1 PLD3 PLXNA1 PLXNB2 PLXNC1 PMP22 PRKCI PRKCZ PRUNE1 PTP4A2 QPCT
QSOX1 RAB20 RAP2A RHOBTB3 RIN2 SCG5 SCML1 SEMA3C SERPINF1 SGCD SIDT2 SLC25A13 SLC25A15 SLC25A24 SLC26A2 SLC38A1 SLIT2 SMAD6 SMAD7 SMS SMYD2 SNAI2 SOCS3 SORT1 SPAG16
SPATA20 SPRY1 SRD5A1 SRPK1 SST STAG2 STK10 STK26 SUV39H1 TAX1BP3 TBL2 TCTA TENT4A TES TGFB1 TGM2 TGOLN2 TIMP1 TMEM106C TMEM158 TMEM165 TNS3 TOMM34 TPSAB1 TPSB2
TRAPPC4 TRPV2 TSC2 TSKU TSPAN15 TSPAN4 TSPYL5 TYMP UBL3 UCP2 VEGFA VEGFB WFS1 WSB2 WT1 WWC3 ZFPM2 ZNF148 ZNF331 ZSCAN18

Down-regulated or lower (246):
ME2, SIRPA, CD27, CAST, CHRDL1, DDIT4, SDC1, CLCA4, S100A8, ALCAM, SPRR1B, CRYBG1, AKAP12, MAL, CLDND1, PTPRZ1, AKR1B10, CLCA2, EIF2S3, KRT6A, SEL1L3, MED6, HEATR1, CASP2, SLC27A2,
CLDN10, QRSL1, MKNK2, RHOA, DSG3, TKT, SH3YL1, SERPINB5, GBA3, ADM, CEACAM1, CSRP2, RBM34, FMO1, TCN1, KLK13, CYP2E1, EIF3I, DLST, MDFIC, KRT5, SNAP25, NR2F2, ADI1, EXOC5,
BHMT2, CD200, ABHD6, SERPINB9, TACSTD2, HBB, TRIM29, GATM, KLK10, BAALC, SHMT1, CTNNAL1, TTF1, ABHD4, DHRS9, MYO1B, TAF9B, ADD3, RIDA, TMOD3, OGA, AREG, PLIN3, TNC, SERPINB3,
CEMIP, TMEM47, SLC47A1, RARRES1, CCN2, NPIPB3, TMBIM6, MT1HL1, IFI16, CYP27B1, AQP1, SPRR3, SLC2A5, NUSAP1, CRYAB, IGFBP2, DAXX, MT1X, MAN1A1, CA12, TBL1XR1, LTF, SLC16A1, MT1H, TFPI,
KRT13, DNTT, MKI67, COL15A1, MME, RGCC, AGTR1, PGAM1, ALDOB, PTHLH, KRT15, RAB4A, NHERF1, CHMP1B, ACKR3, RFC2, RHCG, B3GNT2, ECM1, CRK, RNF125, AOX1, DEFB1, ELANE, LRRC37A3,
CARHSP1, TRAM1, ZNF589, SCEL, HOXC6, IL18, CITED2, AK4, SPTBN1, ACTA2, UBE2G2, HACD3, INSR, RCBTB2, GSTA1, SERPINB1, GABPB1, AGPS, NDRG2, ELL2, CAMK2N1, THY1, PDZK1, NRN1, RSL1D1,
BFAR, KDSR, YBX3, CDK14, KLF6, CTSS, AQP3, PI3, TRIM22, IVNS1ABP, S100A7, SRSF1, RPL14, CXCL12, ALDH8A1, UQCRC2, CD59, CSTA, MSMO1, IL1RN, STOM, S100A9, ZFP36L2, CAV1, ARHGEF6,
BBOX1, SCGB2A2, CYP26B1, SALL1, ADH1B, GLUL, CLDN8, ZMAT3, FGFBP1, CXCL5, LHFPL6, LRRFIP1, STK17A, CRIP1, CIAO3, F2R, HOPX, MICB, DNASE1L3, SPRR1A, CEACAM5, UBXN7, MT1G, CAV2, ITGA6,
VSNL1, RMND1, NFIB, PALLD, CA2, RPS26, CDH13, RNASE2, DKK1, MS4A3, ABHD17B, FGF13, FBXW7, OXA1L, BLNK, ASPH, PDE4B, SERPINB2, MPHOSPH8, RHOH, MCAM, DPYS, GAS1, SLC15A2, CD58,
GLYAT, IGFBP5, KRT6B, OSGEPL1, FABP7, FHL1, SLC17A3, MPO, RBBP4, EIF5A, ELK3, EFEMP1, PCSK5, LITAF, BHMT, TMPRSS11D, EAF2, TPM2, DNAJB9, KHDRBS3, PELI1
